Gene list: Esrp1 Ureteric Branching Number GSE81716 1
Species: Mus musculus
Database: Enrichr library RNAseq Automatic GEO Signatures Mouse
Study: GSE81716
Set type: genes differentially expressed between conditions of a GEO RNA-seq study

Up-regulated or higher (250):
1700025G04Rik, 8030474K03Rik, Ackr5, Adamts7, Adamtsl1, Adgrl1, Adora1, Alcam, Aldh1a2, Amotl1, Ano1, Antxr1, Anxa11, Aplnr, Arhgef40, Armcx4, Arnt2, Aspn, Asxl3, B4galnt4, BC067074, Bcat1, Bche, Bgn, Bmp1,
Bmper, Boc, Cacna1g, Cacna2d1, Cadm1, Calb1, Calcrl, Cand2, Capn6, Cdh11, Cdh3, Cdh4, Cemip, Chd9, Clec14a, Clip3, Cnbd2, Cnmd, Col11a1, Col12a1, Col14a1, Col16a1, Col1a1, Col1a2, Col3a1,
Col5a1, Col5a2, Col6a1, Col6a3, Col6a5, Col9a3, Cpa2, Cpne8, Cracd, Cxcl14, Cyp7b1, Dach2, Dact1, Dchs1, Dcx, Dpysl3, Drd4, Dscam, Dtx4, Ebf1, Efcab7, Efs, Egflam, Lbp, Emilin1,
Emp2, Epha4, Ephb1, F2r, F8, Fat4, Fbn1, Fbn2, Fkbp10, Flrt2, Flrt3, Flt4, Fn1, Fscn1, Fzd2, Gabrg1, Gata6, Gdnf, Gfra1, Gja1, Gli3, Gm10052, Gm13835, Gm20521, Gm2223,
Gm8206, Gm8719, Gpc6, Gpsm1, Grem2, Gria4, Gsdmc4, Gucy1a2, Hba-x, Hbb-y, Hic1, Hoxb3, Hoxb4, Hs6st2, Il17rd, Islr, Itpripl1, Kank4, Kcnd2, Kcnh5, Kif5c, Kirrel1, Klhl4, Lama2, Lama4,
Ldb2, Lgi3, Lipf, Lpar4, Lrrn1, Ltbp1, Luzp2, Maml3, Mamld1, Meis1, Meis2, Meox2, Mest, Mex3b, Mfap2, Mfap4, Mgp, Mid1-ps1, Miga1, Mmp11, Mmp16, Mmp2, Mpdz, Nav1, Nav3,
Ncam1, Negr1, Neo1, Nfix, Nin, Nnat, Nr2f1, Nr2f2, Nrcam, Nrk, Ogn, Pagr1a, Pakap, Pax2, Pcdh7, Pcdh9, Pcdhga11, Pcdhga3, Pcdhga9, Pcdhgb2, Pcdhgb6, Pde3a, Pdgfra, Pdzd2, Pear1,
Peg3, Penk, Pgm2l1, Piezo2, Pitpnm2, Pkia, Plagl1, Plekhh2, Plvap, Ppp1r1b, Prom1, Ptgis, Ptk7, Ptprb, Pxdn, Rassf10, Rbms3, Rcn1, Rec8, Reep1, Reln, Ret, Rhoj, Rnf122, Rnf144a,
Robo1, Ror1, Rps4l, Rspo3, S1pr3, Sall2, Scara3, Sct, Sdk2, Sel1l3, Sema6a, Sertad4, Sfrp2, Shisa3, Slc25a31, Slc27a6, Slc2a10, Slitrk1, Smoc2, Sncaip, Sned1, Sorcs3, Sox11, Sox9, Spred2,
Spry1, Spry2, St8sia1, Stmn1, Svep1, Tcam1, Tdrd1, Tead2, Tek, Tenm2, Tenm3, Tenm4, Tmtc2, Tpbg, Tshz2, Tuba1a, Txnrd3, Uncx, Vpreb3, Yy2, Zc3h7b, Zfp521, Zfp532, Zfp608, Zhx2

Down-regulated or lower (250):
1700011L22Rik, Abca1, Abca13, Acmsd, Acsm1, Acsm2, Acsm5, Acss1, Adhfe1, Aldob, Anpep, Dao, Apoe, Arhgap15, Ass1, Atp6v0b, Atp6v0c, B2m, B4galt5, Baiap2l2, Bhlhe40, Bst2, Btg2, C1qa, C1qb,
C1qc, C2cd2l, C3ar1, Cbr2, Ccrl2, Cd163, Cd52, Cdkn1a, Cebpa, Chgb, Cish, Ckb, Clcnka, Cpeb4, Crisp1, Csf1r, Ctsa, Ctsb, Ctsc, Ctsd, Ctsh, Ctss, Ctsz, Cubn, Cx3cr1,
Cyba, Cybb, Cyp27b1, Cyp2d26, Cyp2j5, Ddx60, Dock8, Dusp1, Ehd4, Eps8, Epsti1, Esrp1, Evi2b, F13a1, Fbp1, Fcgr1, Fcgr3, Fcgr4, Fcrl2, Fgl2, Fos, Fosb, Galnt11, Gas6, Gatm,
Gba1, Gbp3, Gbp6, Gk, Glul, Gm10382, Gm14648, Gm37116, Gm37348, Gm4294, Gm7334, Gnpda1, Gns, Gpr137b, Gpx3, Grina, Grn, Gsta2, Gvin-ps2, Gvin1, Gvin2, Gvin3, Gvin4, H2-D1, H2-K1,
Hao2, Hcls1, Hdc, Hexa, Hgd, Hsd3b4, Hspa1a, Hspa1b, Ier3, Ifi203, Ifi206, Ifi209, Ifi211, Ifi27l2a, Ifi47, Ifit2, Ifit3, Ifitm3, Iigp1, Il10, Il10rb, Iqgap2, Irf7, Isg15, Ivl,
Junb, Kap, Keg1, Kl, Lactb2, Lamp1, Laptm5, Ldc1, Lgals3bp, Lgals9, Lgmn, Lpl, Lrp2, Ltc4s, Ly6d, Ly6e, Ly9, Lyn, Maf, Mep1b, Mitf, Mpeg1, Ms4a6c, Psap, Nabp1,
Napsa, Nat8, Nat8f1, Ncf1, Neu1, Nlrc5, Nmrk1, Npl, Oas1a, Oas1g, Oas1h, Oas3, Oasl2, Ostf1, P4ha1, Pah, Parp14, Pdia2, Pfkfb3, Pfkp, Pfn3, Ggt1, Phf11b, Phf11d, Phyh,
Pik3ap1, Pla2g15, Pmaip1, Ptafr, Pyroxd2, Rasgrp1, Rdh19, Retreg1, Rgs1, Rhbg, Rnf213, Rsad2, Sat1, Scart1, Scnn1a, Sdc3, Selenop, Sema4g, Serinc3, Sgpp1, Siglec1, Sik1, Slc12a3, Slc13a3, Slc16a3,
Slc17a1, Slc18a1, Slc22a12, Slc22a19, Slc22a6, Slc25a45, Slc27a2, Slc34a1, Slc38a3, Slc3a1, Slc43a2, Slc4a4, Slc5a8, Slc6a18, Slc6a20b, Slc7a8, Slfn1, Slfn2, Slfn5, Socs2, Sod3, Sp100, Sp110, Spp2, Stard8,
Stat1, Sult1d1, Tap1, Tcn2, Tfrc, Tgm1, Tgtp2, Tlr2, Tmcc3, Tmem106a, Tmem252, Tmem37, Tmem52b, Tpp1, Trim30a, Trim34a, Trim47, Trpm2, Ttc36, Tyrobp, Tyw3, Uap1l1, Ugt1a2, Ugt1a9, Vegfa
